Organism: Homo sapiens
Source: Enrichr library LINCS L1000 Chem Pert
Set type: genes differentially expressed after treatment with a drug or compound
Resource: https://clue.io/

Up-regulated or higher (63):
ACTL7A, ADAMTS7, ADCY9, ALPK1, AMDHD2, APIP, APOBEC3G, APOE, APPBP2, ARL4A, ASGR2, ASH1L, BICD2, BMP15, BRCA2, CA3, CAD, CAMK2B, CAPN1, CBFA2T2, CCDC144A, CCR1, CDHR1, CEBPD, CEP85,
CETN1, CFH, CHRNG, CLEC16A, CLPP, CYBB, DCLK1, DDR2, DNAJC9, GADD45A, GGCX, GHR, GRIK2, GYS1, H2BC12, HTR5A, IQGAP1, ITIH4, KCNK1, KDM6A, KLHL22, KPNA1, LOXL2, MARS1, NPAS2,
NR1H2, PIK3C3, PLS1, PROS1, PTGES, RNF19A, SMC1A, STXBP1, SYNGR3, TP53, UGGT1, VWA7, ZW10

Down-regulated or lower (73):
ACTN4 ADAM10 ADAMTS2 AKAP1 AKAP10 AKR1C1 ANXA11 ATP5PO BAHD1 BATF BMP1 CABIN1 CADM3 CAST CBFA2T2 CCNC CCNH COBLL1 COPB2 CRYBB1 DDX6 DNAJC4 DPF2 DSG2 DUSP3
EFCAB14 ELOVL1 FANCI FN1 FTSJ1 GART H2BC8 HNRNPL HSPA1A IFFO1 IGHM ITCH ITGA10 KANSL1L KIT LPGAT1 MACF1 MISP MRPL19 NOTCH1 NQO2 OPLAH PAK6 PLP1 PLS3
PLSCR2 PLXDC1 PLXNA1 PODXL RFX1 RPL18 RRP8 SEC22B SIKE1 SLC22A1 SLC29A1 SLC3A2 SMNDC1 SNAPC3 SOD2 SPINK2 SRC SRGN SSTR3 STK25 TENT4A UBE3C VPS72

Gene list: CPC011 VCAP 24H-irbesartan-10.0
